ZNF732
Homo sapiens, CM4AI KOLF21J CRISPRi Gene Perturbation Atlas, Harmonizome

Up-regulated genes (220):
COLEC10, CRTAM, MMP24OS, NPC1L1, USO1, C7, RASGRP2, CIMIP2B, WDFY4, CD274, UBE2L5, MYH7, ABCD2, GRIK1, TBC1D3C, MDFIC2, OR51M1, ACKR1, NAPSA, ZNF493, TKTL1, OOSP1, LGALS9C, HMBOX1, C22orf42,
EIF2D, EXTL1, ITIH4, EPHB3, CEACAM20, TNFRSF11B, KLK14, ZNF208, SLTM, CDCP2, COPS7B, SLC22A11, IL26, TMEM17, CLEC3A, AP3B1, PTH, LONRF2, ACOT1, SNAP29, ERAP2, TIFA, TFAP2A, LGSN, TEX55,
KLHL20, ASB4, TMPRSS12, ACVRL1, STEAP4, XYLT1, DCAF8L2, ALDOB, LY6K, HSPB7, VN1R2, SLC25A42, ABTB1, METTL14, GRIN1, CA13, FAM228A, GABPB2, CCL24, CYP4X1, MCM3AP, PLVAP, FMO2, KL, ACR,
SERHL2, XPO5, C19orf67, TMEM276-ZFTRAF1, EDN3, TGIF2, IL36R, RGPD4, IKBKG, CENPI, PLB1, WT1, PRKAA2, KRT26, BPIFB4, CCN5, PRG2, CHMP4A, TFEC, LIPN, CYFIP1, PPP2R3A, APOL4, SERPINB2, VMA22,
TRIM15, PARP10, TAT, PBX4, ZC2HC1B, CROCC2, LY6S, CCND2, LOC122319696, DDX53, ARFGAP1, NBPF20, ELOVL3, TTC3, LRRD1, PIPOX, ACP7, NMUR2, CCL15, PNMA8B, FAM219A, GOLGA8M, ABCG2, ASB17, CGA,
AKNAD1, PGC, MC5R, CRYZL2P-SEC16B, ASCL1, PARP15, RXRG, TMEM240, ABCA4, CLDN22, OLAH, SNTA1, ANGPTL1, SMCO1, PLEKHF2, RGCC, ZNF831, TKTL2, CGB7, VSIR, SSX3, GSC, LRRC2, TGM5, GJA10,
IL25, SPATA31C2, LOC124906892, NPIPB8, OR13A1, ZNF169, FUT5, HNF1A, NPHS2, CREB3L3, ATAD3A, TTLL8, PRSS38, CSRP3, MCHR2, ZNF556, NRAP, RNASE6, APBB2, PSAPL1, LHX5, MRAP2, CAPS, ALDH3B1, VEZF1,
KRTAP12-1, ZNF593OS, IQCH, OR52A5, GPR52, NR1I3, NXPE1, CMPK2, PBLD, RBM25, ACTL10, BHLHA9, COPS7A, MUC22, DDX4, XCL2, CSNK2A2IP, MKRN3, FCER2, LSAMP, PNLIPRP3, DNAJC15, PRR15L, MRGPRE, TRIM33,
DMRT2, LRRC14B, CHRM1, PFN4, NKX2-5, EGR3, CPN2, IFITM3, INTS2, SPATA25, DYNAP, CD70, DNAAF1, ATP2C2, MPPED1, SNAI2, ZNF319, EGFL7, IGIP, FOXA1
